Organism: Homo sapiens
Source: Harmonizome dataset NIBR DRUG-seq U2OS MoA Box Gene Expression Profiles
Set type: drug perturbation
Association: gene-drug perturbation associations by differential expression of gene following drug perturbation
Measurement: gene expression by RNA-seq

Increased expression (104):
ELOB, FAU, COX5B, COX7A2, PSMB6, RPLP1, NDUFA11, RPS9, PFDN5, LGALS1, UBC, POLR2L, NAA38, IFI27L2, GSTP1, TMSB10, LAMTOR4, RPS16, SIVA1, RPL35, DDTL, RPS11, S100A6, RPS3, NDUFB9,
ATOX1, NDUFAF8, S100A2, UQCR11, PSMC3, LSM7, RPL28, RPS10, RPL18, RPL36, RPS15, ATP5MF, NDUFB7, NDUFS7, NDUFA2, COX6B1, NDUFB11, MRPL14, TMEM258, RPLP2, CENPX, RPS19, RPS5, S100A9, MRPL52,
C12orf57, NDUFB2, TIMP1, NME1-NME2, TIMM10, ZNF593, UPP1, ANAPC11, UBA52, DMAC1, UQCRQ, PSMB3, AKR1A1, NENF, ZNF90, NUDT5, RPL8, LAGE3, MIEN1, PHPT1, UBB, AURKAIP1, BLVRB, TUBB4B, EEF1D,
MRPL57, FES, TMEM256, TUBA1B, CIAO2B, CHCHD2, MRPL41, HSPB1, PSMB7, DCTN3, OST4, TRMT112, UQCC3, CCDC142, COX8A, RPL10A, NME1, SSR4, PFN1, BOLA2B, SF3B5, REX1BD, MICOS13, C19orf33, DTYMK,
POLR2G, COX14, RPS12, TSTD1

Decreased expression (18):
NFKBIA, RPL11, RXYLT1, LRRC37B, RBPJ, UBAP2, FUT8, LBX2, IFNGR1, ZSCAN29, WTAP, USP40, SAV1, TOR1B, DSTYK, DCAF1, UNK, TNS3

Gene list: AD-45-YB25_0.1uM
Dose=0.1uM, Buspirone, 5-HT1A Receptor Agonists;ADRA1B partial agonist targeting ADRA1B, HTR1A (Novartis, 2477)
Link: https://pubchem.ncbi.nlm.nih.gov/compound/2477
